BRD-K07482874
Homo sapiens, Harmonizome dataset LINCS L1000 CMAP Chemical Perturbation Consensus Signatures

Set type: small molecule perturbation
Association: gene-small molecule associations by differential expression of gene following small molecule perturbation
Measurement: gene expression by L1000 assay

Increased expression (222):
BBOF1, DPP6, ST14, TSNAXIP1, PCSK1N, BCORL1, RAMP1, SLC26A10P, SIAH2, EFHC2, CBFA2T2, FUCA1, FAXDC2, GALNT12, HGSNAT, HTR2B, CD1C, TRAPPC9, CTNNBIP1, SETD2, PLTP, SAT1, SPAG11B, CHRNA2, HOXD11,
SAXO6, ZNF592, IFT52, S100P, NMB, MARCHF2, SPP1, LZTFL1, FOXC1, TPPP, LRRFIP2, GNB5, FGFR3, GNAZ, ZNF516, ACVR2B, LRRC23, PRELP, ACTR5, DYNLRB1, MXRA7, WBP1L, SOD1, GIT1, UCHL1,
GJA4, SFRP4, SEMA6C, SH2D1A, POU2F2, OSGIN1, BMP8A, GALNS, GPX7, TUBA4B, HECTD4, FURIN, DNAAF1, PLN, MAFB, TEKT2, MTF2, NFRKB, ATP5MG, FOXJ1, PTPRM, ADRB3, AGAP2, CADM1, DUSP8,
RHAG, SERTAD3, RNF123, TRANK1, DNAH7, STK26, DNAH3, NCAM1, TBX19, SIDT2, PRY, CA8, MSX1, VWA5A, RBMX2, PHYHIP, TSPOAP1, EGLN1, AKAP7, DIP2C, TPSAB1, PEAK1, UBE4B, SULT1A1, ZBTB14,
VPS11, FOXG1, DEXI, REEP2, GPR162, FLRT1, MIR124-1HG, H2BC13, HOXA1, PRKCZ, ALPG, ZFHX2, CORT, FKBP6, PALLD, KDM7A, PALM, RETREG1, RAG1, SPACA9, SCAND2P, MLXIP, RAB20, NPHP4, NKIRAS2,
GCNT1, SSH3, HOXA11, UBA52, CHAF1B, C1orf35, IL22, ENTPD3, COX15, A4GALT, GPR137, LRP1, MS4A3, MNX1, HIF3A, ADCY8, HOXC4, ZMYND10, DLX5, DCP1A, ANKMY2, GID8, MAGED1, ACP5, ABCG2,
AGBL2, PMM1, EPN2, NEDD8, SLAMF8, CLDN15, F13A1, RPLP2, CFAP45, ZNF75D, PRUNE1, PIP4K2C, COCH, PDE9A, ZNF771, FAM171A1, STK24, SULT1A2, MYO5C, TSPAN1, PIERCE1, ING1, PLCG1, MADCAM1, MX2,
MITF, CPNE1, NINL, PAK3, PLCD1, THTPA, DYNC1I1, ASCC1, ASAH1, WIPI2, GPRIN2, TTLL3, SLC24A3, CAMP, GOLGA7, MCF2L, CXCR3, ELANE, GEMIN7, MZT2A, DCUN1D2, TFDP2, ZNF767P, SPAG4, PRDX6,
PIK3R1, PRSS22, RPL36, AMBRA1, IQCK, KIF5C, XYLB, SQOR, CHIA, TIAL1, GLUL, DMTN, AURKC, TCTN3, POP7, ATP5MF, KAT6A, MTCH2, RAD9A, ZNF423, HOXD10, TRAF3IP2

Decreased expression (360):
ASCC3, IL36G, CMA1, CNPY3, ARSJ, GNAT2, OXTR, TRA2B, IL37, SCGB2A2, CCDC198, FUT1, CMKLR2, ALDH7A1, LRTM1, ATXN3L, RAP1A, CYP3A7, HNRNPA2B1, CAPZA1, FETUB, KRTAP9-9, PIP, KRT12, TES,
BDNF, STK10, FCN2, AGL, SH3TC2, CHRM3, TNNI3K, EIF4G2, FBXW2, CACNA2D1, AADAC, PDE12, FRMPD1, CHAC1, CER1, SNX29P2, KCNB2, ACTL6A, INHBB, NOL10, GLRA3, DOCK10, TBCB, FEZF2, UNC93A,
HNRNPH3, BPNT1, UBE3B, PTH2R, SARS1, PMCHL1, ZNF146, EXT1, TBR1, UFM1, ATG10, PRKAR1A, NEK1, PXDN, FGF12, HECW1, IL17B, PEX5L, RRP15, ACTR3, TRPC5, CNGB1, MYH4, PHF24, RAN,
ZFP69B, GALNT8, PLK2, ZNF81, PTTG2, ZNF549, NOAZFP, PDE6H, SCN11A, GAS2, PSMD5, WDR7, SPRY4, ANXA9, SLC4A10, SNHG3, ATP11B, ZNF407, PSG3, ATP5PB, OPRPN, CAMSAP2, PRR15L, HNRNPA3P1, ELOVL4,
MCFD2, B3GALT2, AFAP1, AGBL3, RORB, PTPRZ1, CALCR, TNFSF15, ITPR2, NARS1, LRRC8D, ATP8A2, KCNV1, DSC1, ZNF214, PURG, HNRNPAB, SCN9A, ZNF682, WWP1, YIPF4, CNTNAP2, H2BC5, ELAVL2, UPB1,
ADCY7, PDC, INSL3, INHBE, KNL1, SEMG1, HS3ST3B1, WDR3, MTMR7, NR4A2, FOXD2, MACF1, SMR3A, TMOD2, RAP1GDS1, CYP39A1, ERBB3, TEX13A, SPRYD7, RIC3, KRT23, OGFOD1, DCHS1, GABRR1, CYSLTR1,
NEUROG2, EXOSC1, PRR16, LPAL2, RARS2, PLG, CFB, PTPRG, USP10, SPO11, ZGPAT, ATRNL1, FBXO24, INSL6, TCP11L1, SUSD4, TRPM1, CYP11A1, DPYS, FGF5, ADAMTS20, AGFG2, ACSL1, CDH18, SLC38A4,
VENTXP1, OPN1SW, USP27X, WNT3, TFAP2A, CDH13, SCN8A, RAPGEF4, IL20RA, SKIC3, DUSP6, PTPN13, KRTAP4-7, TAF1B, PRKN, INTS7, POU4F3, AZGP1, TIMM23, PDE6C, TCHH, IMPG1, KLKB1, ACSL4, TRIM22,
PLA2G2F, KNG1, G6PC1, RFPL1, ABCA12, NGFR, MYBPC2, ZNF780B, WLS, ANGPTL3, FANCL, MARCKS, SMG7-AS1, FTSJ1, ZNF674, LIG3, TMA16, SOX14, IFNA5, ITGA4, SH2B3, AKR1C4, SLC8A1, CYP4B1, SNTB1,
MTRR, IFNA6, DDX11, HMGCS2, PLAAT3, VAC14, APOBEC3A, STAMBPL1, MYH8, FGL2, GALNT10, SRR, CDH8, BPY2, SBSPON, GOSR2, HAPLN1, GRPR, PRR4, IL36RN, PCDH11X, SPATA31F2P, GRAMD2B, LCE2B, NR1H2,
UGT2B4, OPRM1, KIAA0408, GTF2F2, HSPA9, EIF4E, ZSCAN9, SLC26A4, PIEZO2, ST8SIA2, ARFIP1, ERBIN, SLC34A2, LOC730101, NGF, RSPH6A, IFNA8, ASCL2, RUNX1T1, TCP10L3, ALX4, H3-4, TMED7, HCN4, GRID2,
TFRC, LPA, CFAP68, WDR46, KLK10, CALB1, ARL15, CYP17A1, VNN2, NUDT15, KCTD3, EIF2B3, HRC, NEUROD4, LGI1, RTN4, DMXL1, RBMY2FP, PAGE1, ALDH3B2, PMCH, RAB9BP1, ESRRG, PAX1, SLC5A1,
GABRA4, FKBP1A, FLOT1, UBE2K, APOF, NPPC, POU2F3, NOX3, GRM7, FRMPD4, REEP1, KDR, RTN2, AZGP1P1, SH2D3C, GRM8, AMIGO2, SAGE1, FAM13C, SPAG7, RPP40, METTL16, GNG12, SLC9A7, NCOR1,
GLRA1, POPDC3, TAS2R8, KRT14, NPHP1, PRKG1, TFR2, IL3, SEH1L, EFCC1, SLCO1B1, MSX2, LSG1, LAMB4, HNRNPC, SLC12A2, SCN7A, AKAP6, TGM4, FOXRED2, GRIK1, KRTAP1-1, CTPS1, FKRP, BPESC1,
RAB17, PCYT1A, NEUROD1, MYEF2, F13B, PSORS1C1, CRNKL1, PDE1C, SUPV3L1, TRIAP1
